# Cell-essential genes in LCLC-97TM1

Organism: Homo sapiens
Source: BioGRID ORCS
Library: Human CRISPR Library v.1.1 (CRISPRn, knockout, Cas9)
Format: Pool, negative selection
Genes scored: 17995
Analysis: BAGEL
Hit criterion: Score.1 (Bayes Factor) > 0.0
Study: Behan FM (2019), PMID 30971826

Genes with a Scaled Bayesian Factor (BF) greater than 0 were identified as fitness genes (hits) for this cell line in this CRISPR screen. The modified BAGEL analysis computed gene-level BFs by the sgRNAs by averaging them instead of summing them. A 5% FDR threshold was used.

Hits (824):
SNRPE RPS20 PSMA6 POLR2B KIF11 BCL2L2-PABPN1 RPL18A PSMA2 AURKB TIPARP RPL3 SF3A3 PRELID3B DARS1 SF3B5 WEE1 RPS11 PHB2 RPS3 SCD RPL37A YARS1 UBL5 PKMYT1 POLR2A
RAN ERH RPA1 RPL23 DHDDS GTPBP4 PLK1 NARS1 RPL21 EIF1AX NUP160 RPS15 RPS23 HMGCS1 GINS1 SRSF3 RPL11 POLR3A RBM39 CDK1 RRM1 TRAPPC3 NCBP2 RPL13 SNU13
RPL31 SAP30BP POLR3B CLP1 PLGLB2 H2BC7 RPL10A RPS28 RPS19 PCNA SF3B6 SPC24 FAM86B1 UBE2I PRPF19 RPL12 RGPD6 LSM5 SUPT16H SMU1 PPIL2 CKAP5 RPS8 PSMA7 SF3B3
MAD2L1 RPL15 GSPT1 RPL6 THOC2 CDC7 PRPF38A LSM2 CHMP2A XRCC6 TCP1 TICRR SRP19 SNRPD1 CSE1L CDC27 FBXW11 LARS1 KIF23 UBA52 GGPS1 FBXO5 RPL19 SNRPA1 PSMA1
NUF2 BANF1 NDUFC2-KCTD14 RPS21 RARS1 RPL8 NUTF2 BIRC5 CRNKL1 KRAS VPS28 DONSON YJU2 PFDN6 MTBP SPC25 HAUS1 LSM3 EIF2S3 DTL MCM7 SNAP23 WDR1 TSR2 CDC123
KARS1 POLD1 INTS11 PSMD12 USP39 PHB1 CCT8 RPA3 MAT2A ALYREF SRSF7 DAD1 SLU7 RPS12 HNRNPK RBM17 RPS18 WDHD1 XAB2 KIN HAUS3 KAT8 U2AF1 ECD RPS14
ATP6V1B2 RPL27A COPB1 MTREX PAFAH1B1 PSMC6 COPA UPF2 H2BC3 CFAP298 RPL7L1 COPB2 RPL32 RAD51 EIF4A3 PSMB1 NSF QARS1 POLR2F FAU NPLOC4 SACM1L PSMB6 SMC6 RPL24
RACGAP1 YKT6 LCE1A SSU72 SF1 CTCF FBL TARS1 PSMC3 SF3A1 RBMX RIOK1 CDC16 DDX56 DUT CCT6A DYNC1I2 UBA1 PSMB5 SOD1 H2BC4 HSPE1 EIF2S1 CHEK1 POLR3F
NUDT4 ANAPC1 PSMC2 RPL17 FARSB EXOSC9 GTF2B VPS25 ARIH1 RPS15A NAA38 EIF3I MOB4 NDC80 RPL36 PPP3CB LCE2A MED14 SNRPD3 RPL26 PRPF31 PRPF8 NEDD8 MCM2 CHAF1B
IGBP1 POLR2G PSMC5 MED20 MED11 MED6 RRM2 VCP CCNA2 ACTL6A SARS1 DDX3X CARS1 PSMD6 PCBP2 LSM4 MIX23 ACTR6 RPL30 RPSA MED4 CCT3 HARS1 TOP1 PPAN
POLR2C CHMP6 PSMD14 TUT1 TPR SDAD1 RANGAP1 EEF2 MED31 BUD23 RHEB NAPA COPZ1 PSMB3 H2AC14 LLPH SDE2 ACTR2 PRPF4 MZT1 RSL24D1 PUF60 RPL34 CDC73 RPS7
IQCB1 RPA2 LSM7 PRC1 KRTAP5-7 RPAP1 DDX18 RPS6KB1 UTP4 RPL14 RAD21 SRP54 SCAP H3C13 DGCR8 AURKA HTATSF1 PYROXD1 RPL7A ZNG1C POLR1F CDC5L NMD3 ATP6V1D PAM16
GGTLC2 SENP6 RPL18 TUBG1 CTDP1 PSMB4 HMGN1 RPS24 PHGR1 RAD17 PHF5A NOP58 LTO1 RPS6 TRMT112 FIP1L1 HCFC1 URI1 KRTAP9-2 NEDD1 PSMB7 PPP1CB EIF3A POLR2E HAUS2
RCC1 ORC6 FAM133A MED10 WDR33 POLR2L ABCB7 SKP1 EIF3F NUDT21 EIF2B2 DNAJA1 NUBP1 ESPL1 TARDBP CCT2 TTK KRTAP9-4 NIFK PSMB2 NUP98 CDK7 GARS1 SEC61G CIAO3
ELOB CEP55 DBR1 CHMP3 CCND1 NCBP1 PRMT1 TONSL DDX47 POLE2 H3C14 RPS27A RPS5 WDR82 CENPN DDX39B ZRSR2 INTS4 COPE TRNT1 RRP15 SNRNP27 RACK1 CDK11A CENPM
CDT1 NPIPA5 DHFR2 SPDYE1 ZNF705D DCTN6 FAM133B U2SURP SAE1 EPRS1 CDK9 MCM3AP MAP2K4 RPL4 ATP6V0D1 EIF3B MPHOSPH10 GINS2 AK1 SUPT6H TTC27 VIRMA EFTUD2 EIF3D RASA4
RFC4 RPS9 NKAP NCAPD2 HNRNPL SRSF1 RBM22 CYP3A43 9142 PSMG4 HAUS7 TXNL4A CDC45 CPSF3 DSN1 DDX54 RBMX2 IMP3 SNRPD2 THOC7 YAE1 VARS1 PTPN11 RPS16 EIF2S2
SNW1 RRN3 MCTS1 SYMPK TUBA1C KRTAP5-10 PSMD1 KRTAP4-11 PSMC4 GTF2E2 RBX1 POMP POTEI MED7 MAK16 TOP2A ATP6V0C CFLAR NCAPH PCYT1A GNL3 CDC42 RBM14 SPDL1 MAX
ATP6V1E1 EIF4E FCF1 RNF113A CACTIN ZBTB35 TRIM49D1 DHX16 RPL13A PMPCB TAF1B BUD31 AQR COPS5 POLR1C CDC20 MASTL ANKMY2 DTYMK TSG101 RPL22 UBTF PFDN2 NSL1 UBE2H
SNRPG ERVV-2 AGR3 CINP SMARCA5 RPS13 RBM7 EIF4A1 NME2 BET1 FARSA MED28 PRKRIP1 COPS2 UGT1A5 PLA2G10 H2AC17 RTF2 FKBP1A APIP CCT5 GMNN PIK3R3 RMP64 BORA
BUB3 COX19 TP53RK IL2RA UBE2V1 ZMYM1 MCMDC2 PISD PCBP1 NAPG POLR2H ZWINT PPIL1 H2AJ RPL38 SAP18 USP5 TBCB RBM25 KRR1 WDR70 SYF2 MFAP1 MCM6 ARPC4
STRAP PREB H2BC15 LAGE3 RAB10 PLK4 PRPF18 DDB1 PRAMEF13 UTP11 KLF16 HAUS5 NUP93 ARHGAP11A KPNB1 MAGED4B ARMC7 RPL5 TIPIN SNRNP200 BNIP3 SEC13 CRIPT WDR12 DCTN5
ZNF431 NXT1 PFDN1 SMC4 YRDC CIAO2A PSMA5 EIF5 LSM6 GPN1 BCL2L1 ICE2 USPL1 RSL1D1 PNPLA8 GTF2F2 H2BC9 KIAA1143 NIP7 RPF2 DYNLRB1 INTS9 TOP3A TOPBP1 COPS8
DYNC1H1 MTRF1L DHX8 KCMF1 SKIC8 CAPZA2 RUVBL2 ZNHIT2 TINF2 SF3A2 PPP1R11 SGO1 XRCC5 RPP14 MDN1 ARCN1 ANKLE2 PSMD3 WDR75 CDCA8 DNTTIP2 NOL10 ANGPT1 DKC1 AP1S2
UTP15 SSB NIT2 PGGT1B LUC7L3 TTC1 POLR1B PSMD13 TRAPPC8 STXBP3 NUCB2 AATF SUPT5H UBE2L3 ATP5MJ LCE3D TMSB15A KNL1 KRTAP5-6 MED21 PIGW ALDOA NSMCE2 RIC1 IFNA4
RABGGTB ANP32B PAK1IP1 ARL2 SF3B4 POLR3H PPP2R1A MARS1 CDC37 PPP1R7 ARF4 RPS2 HAUS8 ZNF91 POLR2D POLA1 RPL27 CENPW ZNF484 RNMT EIF1 RGS13 SMC5 NUP133 TPT1
DCTN4 CCR4 RAB11A CWC22 SPINK14 LAS1L CHMP5 ADH5 LAMTOR3 SPOUT1 RABGGTA MUC20 MED17 CCT7 BRF2 UBB NPM1 H2AC6 BARD1 GTF2E1 RRP12 BPTF UTP6 PPP1CA MMS22L
ERGIC2 CIMAP3 POLR3K RPL35A CNOT7 THOC1 IPO13 MCM3 VPS41 WDR3 ORC1 SEC14L2 TBCA CRTAM PSMA4 SETDB2 EIF2B4 EIF3G PIK3CA DNAJB6 UCHL5 ZNF69 EMC1 XRN2 HSP90B1
COMMD3 WDR46 RPL23A RMI1 RAD9B PSMG3 GTF2A2 RCOR1 EXOSC3 H3-4 NME1-NME2 AKIRIN2 ANAPC4 NSMCE3 PES1 RBBP5 C8orf44 MORN2 ERP44 CCDC59 RNPS1 MPPE1 HNRNPC SLC9B1 VPS50
KANSL2 UBR4 KRTAP5-5 SUGT1 CHAF1A EIF3M NOL9 SNRNP70 DEFB129 PDPK1 HSPA5 INTS8 ISY1 SFPQ ARL1 MAGOH ZNF564 SMIM20 WARS1 MRTO4 SSX2 COX20 PDRG1 NAE1 SCFD1
EIF2B3 AFG3L2 EXOSC1 UGT3A2 DNAJC8 LIN52 GOT2 KAT6A THOC5 NOL12 RNF20 RNF182 SSRP1 UPF1 POLD3 NVL DDX52 U2AF2 ZNF501 VN1R2 ZBTB11 NHP2 ALG11 YBX1 RBBP6
ZCCHC9 SNAPC4 ZBED11 RWDD4 SNAPC1 CRKL RPL35 RNF4 TUBGCP4 MBD3L3 DHX37 NEK5 STPG2 SELENOK SNF8 NCAPH2 UBE2M DDX10 BOLA3 CSNK2B SAFB RNF24 PSMD2 SNX1 NCAPD3
RPP38 PPWD1 USP46 SF3B2 ZNF823 VTI1B TIMELESS HEPN1 PALM2AKAP2 VN1R1 PGAM4 TRAPPC2 NOP16 CDC6 DAP NUP43 RFC1 ZNF207 MYC CD9 UTP14A TAS2R10 HNRNPH3 NSA2

Cells: LCLC-97TM1 (Lung Cancer Cell Line)
Setup: Timecourse, 14 Days
Phenotype: cell proliferation
